# BRD-K99525048

Organism: Homo sapiens
Source: Harmonizome dataset LINCS L1000 CMAP Chemical Perturbation Consensus Signatures
Set type: small molecule perturbation
Association: gene-small molecule associations by differential expression of gene following small molecule perturbation
Measurement: gene expression by L1000 assay

Increased expression (299):
CRYBG3, PPP2R2B, PFN1, ITIH5, ACE2, NALF1, MAB21L1, MTTP, DIO2, ADAM12, SNX24, MOG, FAM13B, CYP19A1, CDH2, TBC1D19, CXCL14, CARMIL1, C1S, MMP2, ENOX1, ZNF770, WRNIP1, ZNF571, HELZ,
ZBTB10, SLC25A6, PCSK5, DENND5A, THSD4, F2RL3, TUBGCP5, CPEB1, MSH4, ANK2, MEP1A, DDT, SLC75A1, TLL1, ATP5MC2, ABCD2, HOXD1, TNFSF4, VSTM4, CD247, POLG2, ATP2A2, NXPE3, LPAR4, F2RL2,
CH25H, SEC14L5, FGL2, C2CD5, MCAM, MFAP4, MAG, CCR7, ACKR3, PART1, FLVCR2, TAC1, ATP11A, BEAN1, ARAP2, GLT8D2, ACTB, DOCK10, OR2W1, VSIG10, ZCCHC4, GAS2, MAGEL2, LPCAT1, CHGA,
MEP1B, PBX3, RUNX1T1, PDCD1LG2, JAM2, MYL9, CHRNA1, NID1, PRKG1, ZNF154, PLEKHO1, SCRN3, UBE3B, NDN, MCF2L2, DACT1, SST, TLE1, ADGRA2, SLC34A2, INPP4A, SCAND1, POU4F2, MSC, FMO1,
COL15A1, NEFH, POGLUT2, TUBB2A, PTCH1, ZBTB24, COL5A1, ARMC9, CHST7, PCDHA2, CADPS, LAMA2, TBX3, PDGFA, PAGE1, SLC35A5, SMPDL3A, SENP7, OCRL, SI, MAGED2, ZNF536, RBM34, ACD, ISLR,
ASTN2, PLEKHA5, WNT5A, PPEF1, CNTN6, DDX11, PITX2, NACAD, TNN, PI4K2A, FOXL2, PPP2R5E, TRPA1, RCOR3, OPA3, TPH1, SLC7A9, CRYBG1, MYEF2, SAMD4A, MORC1, DET1, ANGPTL2, PDZRN4, MRPS18C,
R3HCC1L, C1R, TEX14, ZNF189, IL15, PELI2, ZNF205-AS1, EEA1, CYP7A1, KLRB1, PQBP1, DNMT3B, ADD3, TSR2, SCN11A, GREM2, PIGG, RRAD, ARHGAP21, CANT1, PLPPR4, VIP, PNMA1, KRTAP4-7, ITSN1,
ERC2, FBLN2, LAMB1, SLC10A2, ADAM23, TRIM36, PTBP2, FZD4, JRKL, IGFBP5, TNFRSF4, SERPINH1, ABCB1, THAP9, CPLANE1, CD209, SEMA4D, USE1, MAFB, CCL2, ZW10, WDCP, SBSPON, GABRE, TMPRSS11E,
NOP53, MYLIP, RET, NAAA, CSPG5, UBE2Z, GPR19, TSC22D2, NLGN1, NFKB1, TMEM140, ZMIZ1, FBLN5, TARP, ZNF682, HTN3, ADAMTS5, SLC44A1, CEP112, RB1CC1, SNTG2, EPB41L3, NR4A3, CMA1, SACS,
ITGA7, TMX2, CCL8, MOBP, PSMB10, TNIP2, OCM2, TRHDE, DZIP3, ASCC3, SAYSD1, TMEM176B, COL1A1, IL21R, TMEM50A, DNAJB14, OAZ1, MYLK, JAM3, ZEB1, ZBED8, ELAVL2, GLP2R, MAFF, KIF16B,
FKTN, ZNF639, TLX3, MYRIP, GSTT1, BNIP1, LY6D, RXRG, ZZEF1, COPS7A, QPRT, NEU2, FZD10, CDH5, SLC5A1, MAF, MED13, EDNRB, NAT8B, TMEM144, JPT1, SLC26A3, PTPRD, GNAT2, TRAF5,
HPSE2, AKT3, HNRNPA3, POP5, IDI2-AS1, GRM6, KRT84, CEP15, PRKCH, HSD17B8, TMEM33, TMEM268, MAB21L4, PSMC5, DDR2, GLI2, NAALADL1, POU5F1B, KAT7, MPDU1, CYP11A1, RPH3A, PPM1D, HESX1

Decreased expression (271):
HTATSF1, BECN1, LTBP1, NCAPD2, CMPK1, SYPL1, TESPA1, VAV1, PLCG2, SEMA6C, PRKACA, PFDN2, C11orf16, ACTL8, NRDC, RGS13, DLX4, ETF1, BCORL1, LINC00652, TSN, CYP4F12, SGK2, SIL1, TUFM,
SLC1A6, ANKRD36, DENND6B, FEZ1, PTPN18, PDE1B, MARCO, DRAP1, AMBN, NOX5, KIR2DS4, STK26, PA2G4, SLC66A1, DPF1, PLSCR1, SCRG1, POP4, CCT7, FGL1, TAL1, DEDD, RNF31, TSNAXIP1, MST1R,
NUP133, SERTAD2, SETD1A, ITGA2B, ZMPSTE24, BSPRY, MYB, LDB1, FDFT1, NTSR1, CSNK2A2, SIM2, EFHC2, DLEC1, ATP1B1, TYK2, EI24, RRP1B, THADA, FAT1, PSME3, EML3, PROP1, NIT1, ATP2C1,
ACKR5, REC8, MEPE, IDS, TEKT2, APH1B, LRRN2, FADS1, DNAAF1, DNAH3, DNAH6, AUP1, ERCC1, ATP5IF1, ZNF778, NOTCH4, TSPYL5, ATXN10, TUBG1, PRAMEF11, DPP6, FUCA1, TP73, FGB, UBOX5,
RNASEL, GRB14, MYCN, POLR1C, SIGLEC15, ILF3, SLC28A3, SAP30, SLC11A1, ANP32E, HS2ST1, CFAP45, NPY1R, VPS26A, PNLIPRP1, STX10, MYL10, PIK3R1, LTF, CLMN, GYPB, CAMP, FGG, TNNI3, GPRIN2,
DCTN1, NDUFS2, PPP1R26, DRD5, SLC7A7, UROD, SAV1, HOXC11, PLPPR2, RABL6, ACTR2, PSTPIP2, ITGA10, E2F6, TUBA4B, SLC5A7, STK11, CYP26A1, DTX2, PCMT1, RAP2C, CNKSR1, CD82, NDC1, KCNA2,
UBE2Q1, SDC4, MRPS10, CCDC71, TJP3, SYT17, TRIM17, SCMH1, FAHD2A, CTBS, DSCAM, DNAI1, GIPC1, ACTN2, TMC5, PRKG2, ZNF76, SRCAP, FAM153A, LGSN, CRLF1, MYH4, TRIM46, CLXN, DAP,
FLAD1, SDHC, FOCAD, TROAP, MACROH2A2, S100A5, SEPHS2, AQP2, NFIX, FOXG1, IRS1, IRAG2, BARX1, UBAC1, NENF, TCOF1, CYP2E1, PACRG, FGF5, CEACAM4, MYD88, MRPL35, NT5DC3, PRSS21, SF3B2,
TMED10, MED4, NRGN, GIT1, DEF8, PCYT2, BRD4, BUB1B, ALAS1, HSD17B12, MORC2, LRPAP1, UBE2A, GSTO1, CEP131, FGA, CUL9, RAD23A, NUDT11, AFTPH, POMZP3, PLCD1, B4GALT2, ZNF324B, CCNB1IP1,
RUSC2, ZNF215, FOXK2, F5, FMO3, GJA8, INSL4, ASF1B, NEIL1, PTGS2, SNRPA1, PSME4, PRRX2, B4GALNT1, CLCNKB, CC2D1A, VEGFC, SRPRB, NELFE, TAF1, FAM90A1, PSME2, GMPR2, EN1, DDX1,
MYL7, SAMM50, NDUFV2, FDPS, CTDSP2, FCN3, H1-2, SPEF1, VIPR1, DNAJC11, RPAP2, HBS1L, ENPP1, NPRL3, HGD, CCNO, YIF1B, LRRC23, GATA1, DHTKD1, SPIN2A
